# TMLHE

Organism: Homo sapiens
Source: Harmonizome dataset LINCS L1000 CMAP CRISPR Knockout Consensus Signatures
Set type: gene perturbation
Association: gene-gene associations by differential expression of gene A following perturbation of gene B
Measurement: gene expression by L1000 assay

trimethyllysine hydroxylase, epsilon. This gene encodes the protein trimethyllysine dioxygenase which is the first enzyme in the carnitine biosynthesis pathway. Carnitine play an essential role in the transport of activated fatty acids across the inner mitochondrial membrane. The encoded protein converts trimethyllysine into hydroxytrimethyllysine. A pseudogene of this gene is found on chromosome X. Alternate splicing results in multiple transcript variants.[provided by RefSeq, May 2010] (NCBI Entrez Gene Database, 55217)

Increased expression (250):
AQP3, CHP1, CXCL14, S100A2, SLPI, PCNA, NFKBIE, GNAS, EMX2, BAMBI, CLDN10, TACSTD2, SCNN1A, KRT7, CCNF, CXCL1, CXADR, ABHD4, TCIM, IMPDH2, YBX3, NR1D2, MEIS1, NEBL, MNAT1,
CST1, SEMA3F, RPS4Y1, ESRP1, ERAP2, GRB10, PAK1, CRK, KRT5, MUC16, DEFB1, TRIM29, PALLD, CSTA, RPS5, KLK10, QDPR, CYC1, MSLN, FRAT2, ELF3, GALNT14, CDH6, BBOX1, TBX2,
EPCAM, ADH1B, CYP4B1, PUF60, BHLHE41, PTER, TADA2A, LAMC2, VWA5A, SLC15A2, CAMK2N1, SLC27A2, LTF, ZKSCAN1, ANOS1, RFC2, SERPINI1, AHCY, SSR3, EIF2S3, RAB4A, TBC1D8, WNT5A, ADD3, CTSC,
SLC22A4, DACH1, SCAND1, OSBPL1A, CYP24A1, SPARC, RARRES1, EYA2, CNR1, DUSP10, TJP2, ALDH3B1, FOXG1, ZNF589, MTARC2, ADIRF, ZMAT3, SORBS1, PERP, MYLIP, TLR4, TNFAIP3, MYB, MPO, GMDS,
NPC2, DIPK1A, C14orf132, GPI, DDX11, GPRC5A, LZTFL1, CXCL6, SLC25A5, F8, YTHDF1, MMP10, DUSP2, NUAK1, WFDC2, EPRS1, RPS6KA1, ATP5F1C, PLEKHF2, PSME1, COX15, WWC1, ENPP2, LIAS, ACP6,
ESD, EFHC1, PLCB1, SPON1, PRDX3, DHCR24, TXNDC9, CLDN8, SKAP1, KLK6, SPOCK1, AKR1C3, DMAC2L, BTG3, ANXA2P2, COX5A, TPM2, TGM2, MOXD1, CP, TAF9B, ATXN1, MREG, CETN2, CD58,
CASP7, KCNJ15, DLG5, IRF6, ZNF185, TSPAN1, CHRDL1, GUSBP3, NFIB, SOCS2, MARCKS, SLCO4C1, BID, RAB11FIP1, EFEMP1, TDP1, SKP1, UBXN7, ABHD5, FABP7, OVOL2, UMOD, ACTA2, SCGB2A1, ERO1A,
IFT52, SLC25A3, ASPN, GRHL2, CXCL2, SLC1A4, CAST, MYLK, IDI1, NSDHL, NVL, HMGA1, IGBP1, MSRA, CHST1, SORD, MAP4K4, EHF, LMCD1, AK4, NOP53, CCDC85B, PPL, EIF4A3, PDLIM1,
CFAP20, UBE2J1, KCNN4, ID1, ZNF652, MRPS16, CES1, SUGCT, MDH1, TSPAN8, PARP2, NRCAM, GPM6B, BIK, LAMA3, CRIP1, BACE2, ALDH3A2, RAMP1, PGAM1, PRRG4, CXCL3, COG7, SSR4, SPATS2L,
SPATS2, PODXL, PRSS21, TMX4, NPM1, VWA8, LETMD1, BBOF1, MRPS2, PLK1, GALNT3, SPR, LY75, RPL14, DCAF10, EVL, GLRX5, DRC9, FZD7, PSMD10, KIF3B, GALNT6, CARMIL1, SUCLG2, PLPP2

Decreased expression (250):
DNAJA3, AZGP1, TFF1, ADI1, PENK, DLK1, ALDH2, PEG3, MYBL1, MT1M, APOA1, TSPYL5, NBPF10, XIC, BEX1, CHI3L1, NCAM1, LYZ, ZNF423, DNAJB6, STC2, LGALS13, APOB, DHRS2, ABAT,
TGFBI, ASNS, HK2, GLS, SRGN, TFF3, IGFBP1, LSM5, AHSG, PPBP, IL7R, THBS4, GBP1, LGALS3BP, MN1, HLA-DQA1, NT5E, NIT1, PXDN, MMP1, CASP10, LGR5, MMP2, SEC62, TRIB3,
MAP3K7CL, NMU, GALNT10, GNG11, ATP2A3, CD164, PCP4, TYROBP, MX1, PF4, TENT4A, PDPK1, BLTP2, H1-0, NUPR1, KLF2, ELN, NID2, PLA2G2A, CLCA1, G0S2, SLC4A4, COL6A2, CPE, SC5D,
ABHD3, FCGBP, PRKAR1A, ATP1A2, PLOD2, WTAP, DCT, NTRK2, IFI6, TBC1D9, TAF15, SH3BGRL3, KANK1, AREG, ZMPSTE24, SGCD, CHI3L2, SRPRA, MFAP2, LGALS4, CDO1, TIMP1, COL15A1, SCD5, CREM,
BANK1, CDKN2A, POLR2D, GCG, ZBTB35, TMSB15A, AMIGO2, LHFPL2, MAN2A1, KAT2B, CBS, APOA2, AIM2, ATP10B, EXT1, RTN1, RNF11, MDK, OGN, CD55, ZHX2, PFDN2, HOXC6, CYP1B1, TTC39A,
SLN, ANPEP, SOX10, FGL2, HSPA1A, RAB8A, LST1, EZR, MICAL2, SERPIND1, HYOU1, SLC38A1, SLC7A5, SCG5, SPON2, REEP1, DDX21, LMNB1, EXOC7, LDOC1, SRC, SNX10, ZEB1, RGS16, EPAS1,
ISYNA1, PKIA, RTN4, COL1A2, DDR2, EIF5A, SCRG1, GPC3, GAREM1, PID1, MUC2, MPRIP, F3, TPD52L1, TFF2, CTSZ, MMP9, CALCB, SERPINE2, ZIC1, KYNU, LSP1, LEF1, IFRD1, APOH,
NEFH, PLEKHO1, RGS13, CD38, SLC2A6, DENND5A, ADCY7, PLP1, IL13RA2, NKX3-1, OLFM4, RSAD2, IFI44L, GAS7, TGFBR3, SLC35D1, FMOD, SRRM2, PTP4A3, BIRC2, PCK1, SLC39A8, EMP3, USP47, PACSIN3,
MOK, SERPINA3, ZC3HAV1, FOSB, GPR17, NFIC, PLXNA2, ITIH3, SPEN, ISG15, DNMT1, MCUB, SPP1, ARID4A, TAX1BP1, CDC34, ICAM2, DCHS1, CD34, TMED5, MYBPC1, NR4A1, APLP2, THAP11, KIF1A,
REG3A, RHBDF1, ARHGDIB, MAGOH, ITPR3, SIRT3, HAPLN1, SNAP23, MEF2C, NOTCH2, DUOX2, PTGDS, PSAT1, MMP3, SRSF11, DUSP4, EFS, RHOBTB3, MATN2, MGLL, ZFP36L1, ARID1A, ADGRL3, RNF128, SPINK4

Link: https://ncbi.nlm.nih.gov/gene/55217
